Organism: Homo sapiens
Source: Enrichr library RummaGEO DrugPerturbations 2025 (part 2 of 2)
Set type: genes differentially expressed after treatment with a drug or compound
Resource: https://rummageo.com/

Down-regulated or lower, continued:
PLXND1, DIDO1, RRP7A, SMARCAD1, JDP2, SLC36A4, STRBP, CNBP, NLE1, GLS2, TRIM9, UAP1L1, TERT, ZNF3, DCUN1D5, CRACR2A, RFT1, YARS2, FAM20B, PDE12, CFAP97, SLC7A5, ZBTB24, KDM7A, ZNF322,
VDAC1, MSN, UBA5, C9orf78, DNAJB1, RBM28, MAPKAPK3, UBE3C, PTGIS, BRCA2, IARS2, CAND1, CDK5RAP2, ELOF1, NAA15, ZNF207, SCAMP1, RSL1D1, HSP90AB1, ZNF780B, TUB, RFLNB, PDCD5, LARS2, C8orf33,
IDH3A, NUP133, ST6GAL1, MRPL3, TBC1D16, SERBP1, CSGALNACT2, ZNF343, CD163L1, RPTOR, CNIH4, DHX34, SLC43A1, NOL9, GHITM, TASOR2, GLOD4, H2AZ1, SLC25A43, TNPO2, SELENOI, AAMP, SARS1, CSTF2T, STEAP3,
PFAS, CHCHD7, NDST1, GCC1, DPH2, NCOA3, ZNG1A, VHL, FYCO1, ZNF627, PHB2, MRPL49, POLR3C, BAZ1A, NAA50, NCAPH, SEH1L, NCBP2, KDSR, DCAF13, CENPO, MIB1, ARMC6, USP25, KMT2A,
NOC3L, EIF4E, STAT3, KDM4A, SPECC1L, TTI1, SRSF1, DYNLL2, MTIF2, OTUD4, RPP14, VIT, NXT2, DDI2, ICMT, WDFY3, EMG1, JADE3, ZNF589, MBLAC2, FUBP1, NXN, STC2, MGA, NCR3LG1,
SMC1A, TRPM2, U2SURP, MCM4, TMEM43, CACYBP, DNAAF5, SSR3, BLM, SDAD1, DTL, TOP2B, MRPS25, QTRT2, RAVER2, AQR, GMPPB, EIF2S3, ZNF202, SLC33A1, SRRM2, ZNF780A, SS18, CDC6, NOTCH2,
RAD23B, NHP2, MED12, TRNT1, ZNF407, MRPL42, LMNB2, SLC35F2, HACD2, TOMM70, TRIM65, SENP3, TRAIP, ARID1B, MRRF, GBGT1, SIRPB1, ZNF35, ZMPSTE24, CDK14, SFXN4, TMEM161A, HMBS, ADM2, PRMT5,
RIOK1, MSI2, PHKB, LPL, ZFP62, STRIP1, PPAN-P2RY11, E2F5, RRP1B, ZNF37A, DFFA, RPE, PSMC3IP, AZIN1, LRRC14, CBFA2T3, CLSTN2, KIF14, DDX23, RPSA, VARS1, GTPBP10, MDC1, TUG1, FYTTD1,
PPP5C, DCPS, FANCD2, DCAKD, PADI2, PPP1R8, FKBP4, MINPP1, ZNF770, FLRT1, HENMT1, INHBA, RCHY1, SF3B1, G3BP1, OBI1, MID1IP1, SLC7A1, GTPBP4, SLC39A3, EEF1E1, MORC2, ANKS6, JADE2, RAP1GDS1,
WWC1, NUDT21, PAM16, JAG1, ZNF81, LRRC37A2, FOCAD, SMG5, MYB, SLC20A2, NUDT4, AIRIM, GSPT1, LMAN1, ZNF639, CMSS1, PRRC2C, NMD3, PLAGL2, PIGU, TYW1, PTDSS1, DDX20, LDLR, TRIB3,
RHBDD1, NOP9, PLAG1, RCC1, DTYMK, CNOT12, ZNF761, SNRNP70, MSANTD4, TOP3A, MGAT5, WDR43, IL6R, PYGO2, TOMM34, CNNM3, HIPK1, OFD1, DNA2, RPUSD2, NOM1, USP7, RBL1, XRCC5, PAICS,
TRRAP, AP2B1, CEP104, ITPA, NAF1, ERVW-1, SEC61A1, YTHDF2, TCF7L1, FAF1, NUP160, ZSCAN2, MYC, SIGMAR1, ASB1, RPS27A, UGGT1, PUS7, EYA3, ZNF618, GMPS, PROK2, PLIN4, FUS, MTG2,
CCT3, GTF3C4, BCL2L11, CHST11, SLC39A7, MOCS3, CCNJ, PSAT1, MCM3, MRPS16, MIS12, AHSA1, XPO7, NPR2, SNRPE, KIF21A, MRPS2, NHEJ1, TMED8, SLC1A5, USP39, LARS1, NFKB1, WDR90, FAM81A,
LNPK, EIF2D, ANAPC1, GFI1, PCDHGC3, UCHL5, C17orf67, CASP8AP2, GTF3C2, DDX24, TMEM126B, RANBP2, RRM1, DHX30, PPP1R16B, PLRG1, SLFN11, RAB44, SBNO1, UQCC2, HYCC2, BLTP3A, ERCC2, PSME3, FUT7,
MRM1, CLASP2, AP1AR, ZNF33A, PAK1IP1, SLC25A5, HELLS, EIF3J, LOC102724560, POGK, EBNA1BP2, DDX18, TRIM25, TMX2, HYOU1, SLF2, NCDN, MEGF9, SEPTIN11, ZBTB39, UTP20, EIF2S2, YTHDF1, AMER1, PI4K2B,
SPRTN, TAF1D, SCD, ADCY1, TCERG1, NUP153, RHOT1, POLG2, MTBP, GPD1L, THADA, KPNB1, MUC19, ZNF106, TSLIG3A, SEC23B, LONRF3, CHAMP1, VPS35, ATF4, CEP128, KCNQ5, ZMYM4, DDX46, UXT,
NT5DC3, TMSB4X, AHCTF1, DDX42, UTP18, SETD2, ESF1, TMEM185B, DHX36, TRMT5, MED23, HNRNPAB, KRI1, SRRT, HAUS5, QTRT1, LGR4, NARS1, DNMT1, EXOSC5, MRPS21, TRIM46, URGCP, UBE2G2, HSPA9,
SLC71A2, ZNF263, DUSP7, SHMT2, ALDH5A1, AGPS, HLA-A, PEX5, IVD, HDAC9, MEX3A, TTC14, SLC5A3, COPS7B, ECPAS, DYSF, FASTKD3, RPL5, SH3RF1, SLC25A3, ERGIC1, TARS1, TONSL, ZNF562, MKI67,
MLC1, CHAF1A, PDS5A, TMT1B, FTSJ3, SIAH2, NCLN, MTHFD2, VSIG2, MBTD1, NNT, FRMD3, ZNF550, FAM120A, SASH1, NONO, MRPS5, ZBTB9, MATK, HMGA1, CHCHD4, NBPF19, CHAC1, MACROH2A1, ATP5F1A,
MARS2, DUSP3, SRP72, HSPE1, BYSL, VPS13D, SLC7A2, PXK, MRPL44, TFAM, PRMT6, ZBED4, DEF6, NIP7, TOMM20, RFX7, PA2G4, GTF3C1, NPM1, USP9X, CLNS1A, KMT2C, HNRNPC, RBMX, PIEZO2,
IFNLR1, CUL4A, CEBPZ, CPSF2, DCTN5, NAA40, DNM1L, SMCHD1, PABPC4, RSL24D1, SCFD2, PDRG1, ITPRIPL1, TBC1D2B, EPRS1, TMC8, FARP2, RAB32, DCTPP1, AUNIP, GRK6, LIN9, POLR1A, SERINC5, SMG7,
ZNF169, VPS13A, NOTCH2NLC, ADCY9, GASK1B, CERT1, PLAC8, SNU13, IRF8, SRPRB, GVQW3, GID8, TICRR, NOPCHAP1, DDX47, CCDC14, PCGF6, RPS4X, TAF4B, KBTBD11, SLC25A19, PPP2R2D, MIEN1, RBM19, ZBED6,
TSR1, NOP58, LDAH, MCMBP, TNKS, HNRNPF, LRRK1, ZC3HAV1L, SLC26A2, ZNF45, POLR2M, MRI1, UBR4, DARS2, XRCC2, NFX1, GATC, PODXL, ATIC, MARS1, SLC35B4, SPTBN1, USP36, AVL9, SUPV3L1,
PREB, PPARGC1B, ZBTB40, YARS1, ABCB7, MFSD2A, VIRMA, USP32, PPA1, ANKFY1, AGO1, SSB, WT1, ATXN10, RAB3GAP2, ZBTB12, ISG20L2, TUBB, TRAP1, CERS6, PIP4K2B, DDX56, NOP14, USPL1, TASL,
THAP11, SLC22A15, SPOUT1, FANCI, LRRC59, YWHAG, GALNT10, GPRIN3, PCDHB11, GANC, GIGYF2, SOAT1, KLHL23, FIGNL1, SRCAP, GRWD1, XPO5, ZHX1, HDGF, GTF3C3, BTAF1, ZNF516, ZNF267, CNOT1, RASL10B,
AHCY, PSMA2, PRRC2B, METTL13, RCAN1, PRDX3, DCTN1, NSUN4, NAT10, SLC17A9, LYAR, CAPRIN1, PDCD2, GOLIM4, ZNF852, RBM8A, REPIN1, SLC1A4, HM13, BCS1L, CDK10, EDEM3, LONP2, ENTR1, CERS3,
RAVER1, AIFM1, AGFG1, R3HDM1, PINX1, INTS7, GUF1, MFN2, CPNE7, TGFB2, PYCR1, SLC45A3, TIMM8A, RBM12, EIF2B4, RPL7L1, WARS1, MCM6, CEP350, SCLY, RIOX2, LRP8, NUP155, ZNHIT6, FEN1,
NDUFA10, TIMM13, JRK, ATAD2, CTPS1, ICOSLG, CCDC57, FBXW2, FANCM, KDM1A, SNRK, ZKSCAN8, HADH, STOML2, AMOTL1, MTHFD1, THAP12, SHLD2, PYURF, EI24, TTR, BSDC1, PM20D2, AGO2, RPF2,
HNRNPA0, SLC25A12, FLVCR1, CDV3, TSLP, TYW3, DZIP1, L2HGDH, NKRF, ODF2, GRAMD1B, USP38, HERC1, COA4, CELF1, NAT9, PIKFYVE, C11orf21, NSUN2, DDN, TTLL4, MCM7, NKD2, ASNS, AGAP3,
HDHD5, SMARCC1, CDON, BDH1, MTREX, LTV1, DNAJC3, XPOT, GRID1, ANKLE1, ZNF664, WDHD1, TTC27, DNAJC8, REST, EIF2B5, ANGEL1, SUV39H1, TCFL5, SLC25A13, TAF2, SAFB, DNAJC5, MICAL1, ACOD1,
WDCP, PNN, XPO1, ZFC3H1, MAP3K4, LMBR1, USP45, BRI3BP, GART, BCAT1, PGBD2, P2RY8, EBF3, ZNF445, EEF2KMT, ELAC2, NAP1L4, MTHFD1L, AATF, ZNF777, TAOK1, DNAJA4, PPP1R9B, STARD7, ARHGAP35,
SCAF4, THAP4, ZNF367, LAMP5, HSPA4, POLRMT, WDR6, NFYA, SP4, PRPF8, ZNF146, ZC3H15, TUBGCP4, ACOT7, PHKA1, HYAL2, STK26, ATP6V0A2, ASXL2, DNAJC2, CLIC4, ZNF121, NCOR1, SIMC1, UNC13B,
ZNF281, UTP25, MS4A3, LTO1, VPS13B, CALR, UCK2, ZZZ3, CLPX, RBM6, IVNS1ABP, THRAP3, UBXN8, SLC47A1, AK2, JPT2, TXNRD1, HNRNPA3, PHB1, MRPS27, CDAN1, PPM1F, GNL3L, SPIRE1, CDCA7,
ALDH18A1, DKC1, C1orf74, SURF4, TESC, TNRC6A, CIAO1, CUL5, SLC7A11, PARP1, SPTY2D1, CCT6A, AKAP1, TUFM, CCR2, BRCA1, MTARC1, WDR3, PRKAR2A, MAD1L1, COASY, WDR74, TRIM27, AASDHPPT, NCOA5,
FCF1, PPP4R3B, EXOSC7, NLRC3, CBX1, ANKS1A, CHML, CEBPG, FNDC3B, POLR3D, EMSY, CCT2, ATP13A3, MEST, SRPK1, P2RY2, MDN1, ZSCAN12, PRPF6, FOXA1, TOP1, PUS1, TM9SF3, TNN, SAFB2,
PSPH, SERPINB1, QSOX2, MLEC, PLXNA1, CTCF, TAF15, E2F4, TET2, DNAJB6, CHD7, MRPS23, WDR77, ZBED3, ACSM3, KNOP1, TSFM, RBM15, NOL11, TP53BP2, GLO1, DDX55, NPM3, CDCA7L, UBE2E2,
GOPC, UAP1, RFC4, PCMT1, OXCT1, DHX33, PNO1, ABL1, OXNAD1, DROSHA, ERN1, WAPL, SACS, REXO4, SLC7A8, RPS6KB1, TIMELESS, GRSF1, POLDIP3, SETDB1, SKIC3, TOMM40L, SLC39A14, ABL2, CDIP1,
KCTD3, KTN1, UBAP2, ARTN, SPART, KIF24, RBBP8, NVL, SLC5A6, FUBP3, NUP205, KIF20B, LZIC, ASCC3, DLAT, PALB2, SF3B3, ICAM5, PPIP5K2, WNK2, CDK4, CSE1L, CAMKK2, IPO7, CCT7,
RBBP4, PTPN11, EXOSC10, JADE1, PSMG1, KIF1B, OSGIN2, TTC4, PRPS1L1, LARP4, PUM2, DGCR8, OGT, ILKAP, NCAPD3, RFX5, RNMT, EDRF1, OTULINL, RBM17, VAV2, CDC42EP1, ZNF234, CARS1, SMU1,
MTSS2, ALDH1B1, TMEM268, LMNB1, PDCD11, NME1, PWP2, CYB5R5, GEMIN4, FLVCR2, MPO, LTB4R2, NCOA6, HNRNPA2B1, HNRNPR, ARHGEF6, ANKRD36, ANKRD33B, PSME4, ZSCAN29, IFT56, CHD8, EIF3C, SSR1, TACC1,
PLEKHB2, KDELR2, GLYR1, FAM168B, PCK2, BOP1, APMAP, PCID2, SFPQ, MLST8, HEATR3, DCAF1, CLIP4, ZGRF1, BMP8B, KAT2A, POLR3E, TRIM13, JAG2, FBXO45, SLMAP, SLC15A2, TUBGCP5, ZNF107, G3BP2,
MKLN1, SYK, POGLUT1, SERPINA2, NOL8, METTL8, XPO6, CCDC88C, WNK1, RAD51D, STT3A, CTR9, RCL1, SLCO4A1, LAPTM4B, HNRNPM, ATAD1, CLSTN1, MARCKSL1, GRPEL2, GTF3A, PGAM5, IARS1, EML4, LAS1L,
CLINT1, APEX1, TNFAIP3, IFRD2, CTU2, UBR1, CYB561A3, NIN, ANAPC7, COLGALT1, ZNF275, HBS1L, PIK3CG, CDR2, ZNF510, EIF4H, MSTO1, ZNF574, RANGAP1, MRPS30, AGPAT5, LDHB, PSTPIP2, TFRC, POLE,
MS4A6A, SNX29, HUWE1, NUFIP2, RAD21, ZNF783, INAVA, ZNF22, ZNF592, CLSPN, CDK8, DARS1, TIPIN, CCT4, RBBP5, SNX19, ZNF609, CPSF7, EIF3G, SMIM15, DHFR, BOD1L1, WDR75, METTL16, C1orf216,
IREB2, SPNS1, MBD4, PALS2, ATAD5, DHX37, NEK9, GOLGA8N, POLA1, ZNF551, HSPBP1, DCAF12, CHAC2, CCDC144A, FAN1, POLR3B, CDC5L, IPO4, SART3, CHORDC1, NPC1, GPAM, KMT2D, KIF21B, ZPR1,
CHD1L, SRP68, SYNCRIP, ABHD15, DCXR, TRIM41, CARS2, GSTCD, TRIM44, TMED2, AFF3, HNRNPU, ZFP41, RXRA, NIF3L1, UHRF1, KPNA1, UTP4, GLUL, OAT, S1PR3, SEC23A, TMEM192, USP22, SLC38A5,
LYST, SLC3A2, PREPL, NKAPD1, COA1, POP7, SUPT16H, COMMD3-BMI1, UPF1, BRIX1, NOP16, CIPC, IRAK1, ALYREF, COA7, ZBTB33, RNASE12, RSAD1, NUP50, BLOC1S5, AREL1, SHPRH, RPUSD4, TXNDC5, PAXBP1,
HNRNPDL, SMYD5, PIGY, HNRNPD, ARF3, ARFRP1, CNKSR3, DENND4A, TMEM140, PNPT1, WDR12, SLC12A2, ZFP92, POLE3, RHOXF2, MARCHF1, KBTBD6, URI1, ZNG1E, ALCAM, IBTK, UBE2G1, RHOBTB2, TYRO3, ABCE1,
XRCC6, PGAP4, DHCR24, NFAT5, WDR89, UBQLN4, UQCRC2, ZNF304, CLEC5A, KPNA4, SESN3, PKP4, TNPO3, TWNK, NCBP1, NOAZFP, TP53BP1, FTSJ1, RRP15, PPP1R14B, SETD7, PLCG1, CREB3L2, TET1, POLR1F,
AK8, RASGRP2, UBE2O, MAD2L1, PDP2, TIMMDC1, KLHL42, CENPF, URB2, NLN, GCN1, SKIC8, EIF3B, FKBP5, BEND6, YJEFN3, BLTP2, ZZEF1, CLDN12, GRAMD4, MUSK, KCNK5, COL8A2, IKZF5, POLR1D,
NIFK, TUBE1, PI4KA, DDX17, TMEM138, RFC3, C1orf198, CASC3, ZC3H14, LDLRAP1, B4GALT5, HSPH1, SHQ1, ACSL1, UBA2, VKORC1L1, ZNF519, YLPM1, ZNF507, KIAA0930, CLUH, GNAQ, IL31RA, SNAP47, EIF1AX,
RRP12, KDM1B, KARS1, EIF3D, FLAD1, C2CD5, MARCHF6, LRWD1, RNASEH1, TBC1D24, CYP2U1, ENDOD1, TRAF3, RAD54L2, ARHGAP23, CHD1, MTAP, THOC2, ATP5MC3, ARMC10, SND1, ADGRA3, XBP1, KHDC4, STIP1,
IPO5, ELP2, ABCF1, SLC16A1, EVL, FAF2, UMPS, POLR2B, ARGLU1, KCNA3, MTA2, SLC38A2, PDHA1, FEM1B, ZFTA, CCNE1, EIF3I, EIF4B, DHX9, ONECUT2, TAF1, NF1, PHGDH, RHOA, SLC25A40,
FOXRED2, TIMM50, APLP2, IGF2BP2, LRRC58, DDX27, SNX30, TMEM33, PEAK1, SELENOH, ALDH1L2, PRKCB, WDR4, PHF6, BMS1, ZNF398, SEPHS1, RAD54L, THBS4, EIF6, SLC46A1, MPRIP, FBXO6, NDC1, DOP1A,
EZH2, NSD3, FOXRED1, IQGAP2, CIITA, BTBD6, ZWILCH, GON4L, OTULIN, ARFGEF2, NOL10, USP24, MIA3, ZC3H13, RFTN1, BAZ1B, NR2C2AP, STIMATE, CCDC47, ABCC5, MEN1, TFAP4, GPT2, ZNF41, MAK16,
GATA2, PHF3, SLC33A2, PTCD3, PSMA6, ANKRD36C, CHTF18, MRPL30, DNAJA1, LSM14A, HNRNPK, ZNF692, PMS1, NUP188, NMT1, AARS1, APEH, DDX10, CHCHD3, MAP4K4, CCT5, PTPN22, XPO4, NARS2, RUVBL1,
EIF4A2, NOL4L, SCO1, NOP56, FSAF1, ZNF598, WRNIP1, CLTCL1, SEC14L3, PLD6, DIS3, CCDC93, FARSB, NEK6, SLC66A2, PDPK1, NAE1, FIGN, UBXN7, MKKS, EEF1AKMT4, HSPA4L, USP5, LSM11, EIF3A,
CS, METTL17, ACACA, NKTR, USP15, PATZ1, GATD1, LARP1, ILF3, ENTPD1, PYDC1, NDUFS1, WDR27, RTEL1, WDR82, CBLL1, RBM15B, SUDS3, VPS13C, EARS2, NOL6, CDK6, TMPO, N4BP2, HTATSF1,
BCCIP, PRKDC, ZFR, MRPL1, DDX41, KDM5B, SMARCA5, HDHD2, NOB1, NUP93, ABCC1, PAGR1, BLMH, PALM2AKAP2, LRRC8B, TCP1, ADAT2, CST7, ABCB10, SFXN2, SMG1, GAR1, ACSF3, NOC2L, TDG,
RNF20, MSH6, EIF4G1, TBL3, ZNF619, ZNG1B, MACF1, RNGTT, MRPS34, SRSF2, PPID, SRI, TSTD2, SAAL1, FARSA, WDR5, LONP1, KANK1, PPIF, PRLR, MSH2, IMMT, ASPNAT, EIF4G3, NUDC,
ATP11A, ARMCX3, L3MBTL2, GRB10, POLK, SSRP1, NEMP1, EXOSC3, ZBTB10, SLC25A26, ATAD3B, CHST10, IFT172, SLC25A32, IFT57, TEC, FASTKD1, GGA2, CPAP, NEIL3, PPRC1, DENND3, CLPB, MTPN, MAML1,
GFM1, STAU1, SNRNP200, SLC43A3, B3GALT6, MRTO4, NDUFAF8, TRPM7, SACM1L, NPIPB13, ANKRD27, FASTKD4, RPL9, DNAJC11, ITGA4, PRP4K, ZNF587B, ANKRD17, TCOF1, POLD1, LPCAT1, FOXK2, SLC1A3, ZNF485, GPATCH4,
TFDP1, CDK12, AIMP1, MTOR, POLR3A, PIGN, CCAR2, ENGASE, CCT8, RPS3, MRPL19, METAP1, IMP4, PES1, WDR41, DPAGT1, PTGFR, GFOD1, ATP8A2, WDFY1, RRS1, RAN, RCC1L, IPO11, TET3,
PRG2, BCL2, CSNK2A2, LRIF1, CELSR3, LSG1, ZNF197, FAM53B, EIF2S1, TRIM14, MUL1, DNAH14, ASIC1, DNAJC10, TMEM181, REV3L, RPS18, IKBKB, POLGARF, ETF1, API5, POFUT1, ZNF317, RPS17, SENP1,
MYCBP2, GEMIN5, PPP1R12B, TIMM10B, CREBZF, SEC63, PCCB, RALGAPB, NEU3, SMPD4, ICE1, PTPN7, NDUFAB1, GJB6, NAA35, HMOX2, B3GALNT1, TYSND1, ASS1, BDP1, ALKBH1, CLCN5, RRP9, DIP2B, ARID1A,
CPM, APBA2, SLC29A1, TSLIG3B, PNRC2, WDR36, SIM1, OSBPL1A, TIMM44, LRTM3, UNC5C, MED28, RPAP1, HEATR1

Gene set: GSE199204,GSE211619 4 V 0 GLUTAMINE HUMAN
Study: GSE199204, GSE211619
